CPC017 HEPG2 6H-dcb-10.0
Homo sapiens, Enrichr library LINCS L1000 Chem Pert

Set type: genes differentially expressed after treatment with a drug or compound
Resource: https://clue.io/

Up-regulated or higher (72):
AAGAB, AAK1, AASS, ABCC5, ACOX1, AKR7A3, ALDH3A2, APBA1, APOOL, ARID4B, ARIH1, ATAD2, ATN1, BMP10, C1orf35, CCL5, CCNB1, CCND1, CCR3, CDC14A, CEP104, CLCNKB, CLDN15, CYP51A1, DMWD,
DNAJC6, DNASE1L2, DNTTIP2, DTL, DTX2, EIF4B, EPOR, ERG, FNDC3A, FUBP1, GP9, GRIN1, H2BC8, HGD, HLF, HLTF, HTR3A, IFNW1, IL13RA1, IL16, JPT2, KCNMA1, NEU2, NPRL3, OSGIN1,
PPFIBP2, PTGDR, PTK2B, PTPN21, PYGL, PYY, SLC14A2, SPICE1, STX1A, SYNGR3, TMEM109, TNPO2, XBP1, ZNF329, ZSCAN18, ZSCAN2, ZSCAN5A, ZSWIM1, ZWILCH, ZWINT, ZXDB, ZXDC

Down-regulated or lower (21):
ATP5F1D ATG3 STUM FKBP1A BATF H3C11 FPGS CHERP PMPCA CACNB1 COPS7B CDH4 RARB CTNND1 CALR ARSD ATP6V1E1 GOSR2 PNLIPRP2 SEC22B IRF1
